Set: Homoharringtonine_SW 1088
Species: Homo sapiens
Database: Harmonizome dataset Tahoe Therapeutics Tahoe 100M Perturbation Atlas
Description: Homoharringtonine perturbation in SW 1088 cell line (Tahoe Therapeutics)
Set type: drug perturbation
Association: gene-drug perturbation associations by differential expression of gene following drug perturbation
Measurement: gene expression by RNA-seq

Increased expression (100):
ENO1, HDAC9, ERRFI1, ADM, IMMP2L, PTPRN2, ZC3HAV1, IL6ST, AHR, COL1A1, EPS8, GBE1, ZNF395, DST, S100A9, ABTB2, HS3ST2, TIMP3, AFF4, BNIP3, ARRDC3, KYNU, DSCAM, MDM2, PLOD2,
CADM1, TMSB10, ACTG1, AHRR, SEPTIN7, LAMB3, FLNA, CDK6, MAGI2, PICALM, BTG1, YWHAZ, NFAT5, DDIT4, EGR1, RPL7, TET3, THBS1, KMT2E, KDM3B, RPL37A, KIDINS220, BBX, CDC42BPA, ARHGAP26,
UVRAG, PPP4R4, ANGPTL4, BHLHE40, PKM, PLCB4, TNFAIP3, FMN1, DYRK1A, HIVEP1, CAMSAP2, PHF21A, PATL2, UBR3, DDX60, MT2A, CD83, ZNF638, GULP1, YWHAG, CNOT4, ANKRD12, DHRS2, ATG10, LGALS1,
NPEPPS, GPRC5A, NR3C1, SEC61G, HIVEP2, ATRX, ERBIN, DNAJC5, DARS1, LYST, TRAF3, TNRC6B, HOMER1, PGK1, CRYBG3, LDHA, FOSL1, SMG1, NRDC, COL6A1, KDM4C, NAP1L1, MEF2A, POFUT4, AGO2

Decreased expression (100):
COL6A3, HSP90B1, HSPA5, FN1, JUN, GAPDH, SDC4, IGFBP3, TTC3, TOP2A, CALU, AKAP9, SEC24D, SEC31A, MAP1B, RABGEF1, COG5, PTGES2, HDLBP, CXCL3, ANKIB1, INSIG1, CANX, KCNMA1, TRA2A,
PSD3, GFPT1, ITGB1, ANKHD1, FTH1, CDK13, COG6, SERPINE1, PTPN12, LOXL2, CENPE, AP3B1, RAB1A, CDH13, TENT5A, ZCCHC7, SPARC, SEMA5A, TOP1, PDLIM5, LIMS1, FNDC3B, LMAN1, ITGAV, TPM4,
RBM39, DPYSL2, P4HA2, PRRC1, ZBTB20, PDIA3, ATXN1, TFPI, TSC22D2, HMGA2, SOD2, P4HA1, SUCO, CXCL8, LOX, WASF2, SOX5, KIF4A, ASPH, ARL6IP1, NOP58, PDXDC1, P4HB, ITGA3, CCNL1,
ANKRD11, C1D, BIRC6, HNRNPA2B1, SRP54, GLG1, ANO6, MON2, SFTPA2, ITGA5, SCD, AHCYL1, RPN2, PDIA5, RPS6KC1, EDIL3, SMYD3, PDIA4, PJA2, SEC24A, CBFA2T2, CNOT1, GARS1, MSN, HM13
